Organism: Rattus norvegicus
Source: Enrichr library DrugMatrix
Set type: genes differentially expressed in rat or human cells and tissues after a compound
Resource: https://ntp.niehs.nih.gov/drugmatrix/

Up-regulated or higher (281):
Mgat3, Lamb2, Eif5, Hprt1, Maf1, Hmga2, Psmb3, Perp, Atp6v1f, Vps51, Npc2, Rps6, Cyp1a1, Dapk1, Coq10a, Phldb1, Rpl12, Dsp, Mat2b, Ybx1, Bzw2, Rb1, Mtarc2, Clic5, Baat,
Kdelr1, Psme1, Use1, Utp3, Herpud1, Cpd, Adamtsl4, Plin3, Hspb8, Ahdc1, Eif5b-ps1, Faap24, Tst, Ndufaf8, Mavs, Sorbs1, Puf60, Gpihbp1, Stmp1, Tceal9, Cep85, Jam2, Ptgr1, Galnt2, Msrb1,
Pdpk1, Kcna2, Atp5mc2, Slc25a20, Tbce, Lix1l, Cd63, Nlgn2, Chst10, Cops4, Pbld1, Trak2, Ivns1abp, Rnaset2, Ankmy2, Pecr, Atp6v1c1, Kmt2b, Tnnt2, C1h11orf58, Tmem82, Dusp11, Dhrs7c, Gpx3, Acsl1,
Echdc2, Notch1, Cox6a2, Tmem50b, Hltf, Rpl10a, Apoe, Ibsp, Sesn1, Bnip1, Adra1b, Ube2b, Samm50, Dek, Adprhl1, Gpc1, Echs1, Pkp2, Npy, Gja1, Smad5, Klf9, Slc25a3, Zfp219, Ugp2,
Rps17, Naxe, Tcp1, Gda, Ndufa10l1, Tmem50a, Atp5pb, Wbp2, Cryab, Ube2j2, Mcrip2, Nrbp2, Rgs5, Pgam1, Jade1, Gstm1, Mag, Mmrn2, Bag3, Ppp1cc, Atp5mc3, Lzts2, Tmt1a, Ip6k1, Tnni3,
Hadhb, Clu, RGD1561181, Ldhb, Prdx2, Jtb, Gstp1, Isyna1, Marchf6, Smpd1, Glod5, Coq9, Anxa5, Ccr5, Banf1, Khdc4, Rps15, Capn15, Obscn, Shank3, Rpl10, Pttg1ip, Nek7, Npm1, Bsg,
Ankrd9, Nol3, Urod, Pklr, Acaa2, Nr0b2, Acadl, Ppp1cb, Alpk3, Rab11fip5, Pdk1, Inhbe, Sptbn1, Arhgap21, Pcca, Srsf5, Nfkb1, Ypel3, Dlc1, Tmpo, Schip1, Tpt1, Tmed2, Med1, Ctsd,
Tle5, Cox5a, Retsat, Selenbp1, Mrpl15, Ntmt1, Hipk1, Cidea, Klc1, Sert1, Myh11, Napa, Slc16a1, Araf, Eif2s1, Zbtb7a, Isca1, Penk, Mylk3, Tmed4, Fmc1, Ezh1, Hrg, Cox17, Ccdc47,
Itm2c, Scn4a, Ppp1r18, Dcn, Nnt, Ciapin1, Pnpla2, Ppp4r3a, Nop53, Slpi, Tmed9, Snx33, Rexo2, Rps3a, Lamtor1, Idh3g, S100a1, Pde4dip, Tacr1, Selenop, Itga7, Egln1, Ak3, Psmd6, Nsa2,
G0s2, Cyp2e1, Mrps5, Ivd, Dmac1, Clns1a, Hspa5, Slc6a8, Psmb7, Lamp1, S100a4, Tor1aip1, Lamp2, Chkb, Plpp3, Fhl2, Acvrl1, Mmp2, Ackr3, Fhl1, Cyp4b1, Csde1, Adora3, Pcmtd2, Hipk2,
Slain2, Tmem38a, Tns1, Asxl1, Wipf1, Map4k2, Pabir1, Uso1, Nedd4, Usp2, LOC120101643, Serping1, Psmc2, Slc4a3, Txnip, Ddc, Ptp4a3, Myh9, Prodh1, Ephx2, Popdc2, Aoc3, Cd36, Fam76a, Ghdc,
Dkk3, Tln1, Plaat3, Bri3, Flna, LOC100125365

Down-regulated or lower (318):
Igfbp5, Mtx2, Wdr13, Sh3bgr, Casq2, Sparcl1, Hypk, Guk1, Vegfb, Arhgef7, Ngdn, Tmem147, Dnpep, Uba2, Atp5mc1, Smap2, Tmem126a, Lgals1, Cox7a2l, Col5a3, Mrpl16, Ca14, Ptpa, Usp5, Pdlim3,
Rbm18, Cul3, Dyrk2, Fos, Apoo, Tnfrsf12a, Hspe1, Acadm, Ctbp1, Hadh, Tsc22d4, Efr3a, Ndufv2, Rpl23, Oxa1l, Vdac2, Ldha, Idh3a, Bmal1, Bag1, Cav3, Selenof, Arf5, Agrn, Acat1,
Mrpl17, Fbxw5, Aifm1, Vdac3, Fam162a, Lrpprc, Cav1, Tmcc2, Snx3, LOC690109, Rab5if, Eef2, Sorbs2, Dusp7, Mrpl28, Nrep, Tpm4, Bckdhb, Rps11, Ndufb7, Mrpl42, Micos10, Wdr83os, Hip1r, Kiaa1191,
Apln, Ciao2b, Mrps7, Tspan3, Arl8b, Irf7, Wdr1, Klhl41, Acadvl, Hcfc1r1, Rps10, Cd1d1, Anapc5, Prkar1a, Cox14, Cib1, Ndufa3, S100a16, Ldhal1, Memo1, Actr10, Btbd1, Mpc1, Rbbp7, Atp5mf,
Park7, Rpp14, G3bp2, Alas1, Mlip, Kcnk3, Ddit4l, Ltbp4, Cfl1, Tfrc, Dync1i2, Pcolce, Ndufs6, Ndufs2, Wsb2, Habp4, Hk1, Acta2, Cfap20, Itgb1bp2, C1qbp, Alkbh3, Ccdc141, Tceal8, Pgm5,
Rpsa, Rnasek, Mtch2, Timm23, Pln, Ube2g2, Tmod3, Esd, Churc1, Myadm, Ppa1, Ankrd10, Mrpl11, Adsl, Zfp638, Ndufb10, Col5a1, Mrpl41, Nptn, Agl, Tppp3, Zfp36l1, Snrpb, Rps20, Lage3,
Mpnd, Ndufb5, Sdcbp, Uqcrh, Ppif, Timm10, Mdh2, Rnf10, Lmcd1, Atf3, Ndufb8, Mtmr2, Tsen34, Pgk1, Spop, Tcp11l2, Ckm, Tagln2, Hrc, Prph, Atp1b1, Vegfa, Nid2, Abra, Pole4,
Pmm2, Col4a1, Rpl29, Eln, Stard7, Pxdn, Htra3, Tspan12, Psma6, Sgcb, Doc2g, Chpt1, Rhoc, Dync1li2, Xirp1, Mrps9, LOC120102456, Tpm1, Dlat, Ubl3, Mrps25, Mybpc3, Sulf2, Mrps28, Lrrc4b,
Ywhah, Inpp5a, Col4a5, Mfn2, Emc10, Coa5, Postn, Ndufa5, Timm8a1, Plbd2, Uqcrc2, Tardbp, Uhrf2, Eef1g, Depp1, Babam2, Mfap5, Akt2, Cavin3, Stmn1, Trim72, Mxd4, Col6a1, Psmb4, Iqsec2,
Snw1, Atp5f1d, Atp5f1c, Fitm1, Ran, Fth1, Cisd1, Hspb3, Thada, Lamb1, Mrps30, Immt, Arf4, Pofut2, Arid2, Cox8b, Nfib, Calm3, Ppp1r3c, Casq1, Hand1, Mrpl27, LOC685548, Mrpl43, Zc3h15-ps3,
Lamtor4, Zfand6, Usp28, Gbe1, Ankrd13c, Btg2, Nisch, Lamtor2, Mrps16, Adamts1, Dram2, Ptpn11, Phb2, Ucp2, Pacsin2, Selenow, Sdhb, Sparc, Ldb3, Lynx1, Bpgm, Trex1, Ndufb11, Ccn2, Psma4,
Mrps12, Pdlim4, Fitm2, Cd74, Cpt1b, Col6a3, Serbp1, Cops6, Larp4b, Cdc42, Mrfap1, Pcbp1, Eif4e, Actn2, Hspa8, Gtf2h5, Cycs, Ndufs7, Pxmp2, Timm13, Aldh6a1, Rtl8a, Myl3, Alas2, Macrod1,
Mrpl4, Acta1, Sub1, Sod2, Sdhd, Rps8, Cs, Hsbp1, Slc25a4, Pacc1, Acss2, Lmod2, Atp5f1a, Rrad, Mrps35, Nme2, Tmem65, Gspt1

Gene set: Dicyclomine-645 mg/kg in Water-Rat-Heart-5d
